# BRD-K05475322

Organism: Homo sapiens
Source: Harmonizome dataset LINCS L1000 CMAP Chemical Perturbation Consensus Signatures
Set type: small molecule perturbation
Association: gene-small molecule associations by differential expression of gene following small molecule perturbation
Measurement: gene expression by L1000 assay

Increased expression (268):
GLCE, DCLRE1A, CNTRL, NDUFA6, XPOT, ICE2, TMPO, SLC8A1, MTO1, BUB1B, CDH7, HAX1, GLOD4, ITGB1, SNRPD3, SEMA3E, N4BP2L2, ADGRG6, PTGES3, BCL2L13, MTIF2, MAGOHB, PARP11, TLR6, P2RY1,
IMMT, MC3R, ETFDH, FGF3, NUDT2, INVS, MAGEC3, CCDC91, ZNF442, ARFIP1, KNTC1, ERBIN, DDX1, ATXN10, NEK2, NEK3, SLC35A5, CDC23, PCMTD2, ATP1A2, MCHR1, TRAPPC11, SPECC1L, FAM169A, ORC3,
SNX29, FUT1, CAMK1G, CCDC177, GRM7, UGGT1, SCN8A, RPS6KA6, SMC4, FAM234B, PPWD1, FBXL7, METTL16, GALR3, MOCS2, MARS1, PPP1R17, MGST2, ZNF391, CBY1, LIG3, GIN1, APTX, PTPRK, MTREX,
AP3S2, PTPN13, TMEM268, EXOSC8, NEMP1, CWH43, LIAS, DRG1, ST13, C17orf75, COQ6, SLC7A11, GABRR1, IMPACT, TFAP2A, NEIL3, MRPL58, KRABD4, NUP37, GP6, RNF41, RAD51AP1, GPR63, EIF2S2, GPC5,
LRIG2, ZNF215, ARNT2, PRIM1, CKS1B, HNRNPH1, XPO4, GABRA4, AQR, GPR37, MTX2, DUS2, NXPH3, NR5A2, ATP8A2, OIP5, EXO1, NBR1, DUS4L, CD300C, UTF1, CEP152, SPOP, UTP6, LRRTM4,
LRRC49, GPRASP3, ANG, EFS, MINPP1, ZSCAN31, BET1, AVPR2, G6PC3, VPS45, KIF11, A4GNT, NFU1, PSG3, SLC25A20, NIF3L1, MTNR1A, RYR3, KLHL11, SHMT2, GTF3C3, TLX3, SBSPON, UTS2, MTERF4,
ZNF205-AS1, TP53AIP1, CFHR5, IBTK, PSMD5, FOXM1, XPO1, FGF5, INTS7, FBXL5, RAB30, GUCY2D, TACO1, KLHL12, THAP10, ZNF675, ASCL2, ASB4, PPP1R3C, TRIP4, ROBO1, WNT5B, GJA5, BTNL2, TNP2,
FAABTP, STEAP1, IFNA1, VAMP5, EPHA5, ST8SIA2, PRPS1L1, NAP1L2, ADGB, FOXF2, P2RX7, ENDOU, KIF18B, TRAPPC13, VPS39, PON1, NUP214, SV2B, PSG5, WDHD1, DTWD1, CAPN6, RASA1, INHBE, NRAP,
ATXN3L, C22orf46P, DLK2, ZFP69B, YTHDC2, LPA, PHKA1, NAGK, EPB41L4A, CUX2, SKA1, WBP11, ZDHHC17, EXT1, RAD54B, GSTT2, RBM26, CHAC1, RTCB, PTPRG, SNX16, HMG20A, PPIP5K2, P3H2, CRYBA2,
OARD1, LRRC3, DPEP2, GABRA2, PRAME, H4C7, LENEP, ZNF268, H1-5, PAN2, ZNF74, UBE2L3, FCMR, ABCD2, CRABP2, H2AC6, RNF43, DUSP21, TTN, CST5, DZIP3, PTTG2, ERN1, STAMBPL1, DERA,
WNT3, TRIM45, DUSP11, TSSK1B, AARS1, SP140L, SRBD1, ZNF140, REXO5, VENTXP1, CRISP2, ST8SIA3, MYRIP, LAMA4, HNRNPA3P1, KRTAP2-4, NUDT13, TAS2R8

Decreased expression (253):
NFKBIA, IER3, CCL2, FOSB, ELAVL3, HIVEP2, RBM17, C2CD2L, PLAUR, LAMC2, NDUFV1, EGR1, FOS, SMURF1, MAFF, KDM5B, DENND3, IQCC, TRIB1, CDC42EP2, LIF, ZBTB43, USF2, SFXN3, LZTS3,
ASXL1, BDH1, RRAGD, TNFAIP3, ZFP36, SCN2B, ENC1, LMNA, CXCL8, SIK2, CNPY4, SMAD7, APC2, ITGB3, TPPP, MYL10, FOXO4, HOXB3, MTCH1, KCNQ1DN, GNL1, ZNF556, PITPNM1, BRPF1, RALGDS,
CLCF1, ICAM1, SLC25A37, CELF3, PDZD7, ZC3H12A, NOX5, CLDN3, FCHO1, MAP1LC3C, CDH15, CYP2W1, THEMIS2, GIT1, JAG1, CMKLR1, EHD1, CORO1B, SLC4A1, PLCH2, SIK1, H1-6, CCND3, CAMKK2, EFNB2,
CCNA2, MMP9, RNLS, RNF19B, TNFRSF14, SPATA2L, IFI30, JUNB, SASH3, GP1BB, CH25H, BBOF1, BIK, ITPKC, POM121, HES1, MAP3K8, MEF2D, UNC93B1, SOX4, SUSD6, TUBB2A, SLC17A9, HEG1, ALS2CL,
CLDN4, UNC13A, THBD, AGAP2, GADD45B, INPP5A, SNAPC1, SAMD4A, TAF5L, PTPRE, ETS2, PTPN1, SDC2, EDA, CLDN5, IL32, CHRNA10, CD22, ANXA3, EGR3, FLT4, PRKCD, ZDHHC18, SLC44A4, MRPL4,
KIF1C, LUZP1, FAM107A, RRAGC, CDKN2D, PRSS53, KLF7, RRP8, C8orf44, SKI, NPR1, CLSTN3, B3GNT2, ZNF787, KCNA10, IL6, OXSR1, LRRK1, BHLHE40, POLH, NAB2, CSF1, TNFRSF10C, FABP2, LTA,
MAP4, KCNQ3, PXDC1, TMF1, LRP8, PPRC1, LAMB3, ATP13A2, ARPC1B, LMCD1, SLC10A3, SPP1, MAP2K3, PLA2G15, ADAMTS5, PEBP1, ICAM3, RAP2A, CCL13, TBX19, RELB, PDP1, LRRC32, MAPKAPK2, CIC,
HAS1, ARID5A, DYRK3, TCEAL4, COL4A4, SLC9A5, VGLL4, DAPK3, POMGNT1, TBC1D10B, MFHAS1, VPS16, ACTB, SOCS1, CEBPE, SLC8A2, PRSS8, GPX3, H6PD, NFKBIL1, VPREB1, MIR22HG, IMPDH2, TMCC2, PEAK1,
SYNJ2, ADCY9, DCAF13, RAB11FIP1, HRH2, CDX2, SAMD14, PLK3, DDX54, RPS6KA3, NOP14-AS1, ASB6, SPAG8, BRMS1, DVL1, ZNF205, KLHL21, MBOAT2, PPA1, ADAMTS1, NINJ1, HUNK, RIN2, CHKA, CDS2,
KMT5B, SH3GL1, CDKN2B, DTX4, MSANTD2, TSLIG3A, ERCC2, MIR124-1HG, CCN3, RNF220, ASAH1, PLXNB1, FOXJ1, SERPINE1, MAG, TBC1D8B, CHRNB2, FBXO46, TCIM, CPNE1, OR10H1, PHF1, CSRP1, TMEM115, GRAMD2B,
SLAMF1, ATP6V1B1, TNF
